Organism: Homo sapiens
Source: Harmonizome dataset CM4AI KOLF21J CRISPRi Gene Perturbation Atlas
Set type: gene perturbation
Association: gene-gene perturbation associations by differential expression of gene A following perturbation of gene B
Measurement: gene expression by RNA-seq

Increased expression (199):
NOXRED1, UFSP1, KCTD4, ZNF467, TGM3, KLK14, SPAG8, SCRT2, VCX, SLC22A6, SFTPD, LY86, KCNE1, AKAP3, LOC124906010, LOC122526780, RFPL2, SMIM35, PLA2G2A, CFAP276, GMFG, FAM178B, TBC1D7-LOC100130357, EIF2B3, CARD16,
SLC46A2, SLC26A4, MYBPHL, FBXL8, PDE6H, TNFRSF13B, CLEC12A, PARP3, SLC6A2, CDH5, GNLY, CD1C, NANOS2, ADGB, KCNRG, NUGGC, DIRAS2, NNT, GDNF, FKTN, SLC16A6, SLC15A5, PAX5, MBD3L3, SLC25A45,
SLC25A47, DRICH1, PCDHB9, RAX, CX3CL1, MUC6, SBK3, EPCIP, SLF2, SPATS1, YIPF7, ROPN1B, AVPR1B, CCER2, STX11, SMLR1, CYP2C9, SMIM41, DEPP1, C1orf232, RHEX, SEPTIN12, TMEM225B, DNAAF6, ODAPH,
VXN, TAFA3, KASH5, XKRX, MYL10, SPATA25, SIM2, CXCL16, EDAR, PCDHB11, GDA, TMEM92, NKX2-6, PCDHA3, LIPK, NHLRC4, BARHL1, IMPG2, ARMCX5-GPRASP2, SDR16C5, CNTN3, ZNF350, OOSP1, MPPED2, C7,
CCR9, MS4A6E, TRPV5, CALML6, S100A14, CXCR5, ANKRD63, PCP2, KAZALD1, PRM1, WFDC6, SLC11A1, APOC2, SERPINB11, SYNE3, EHF, TOPAZ1, ACLY, PHOSPHO1, PMP2, FBXO38, ZNF134, CYP8B1, OR56A4, CEBPA,
RANBP3L, ENTPD8, SLC38A3, GCGR, HMGB4, ADGRL2, KCNA1, TNNT1, C10orf105, ALOX12B, SLC17A3, MYO15B, PRSS37, IGF2, DRD3, IL1A, TEKT1, PPP1R14D, HRCT1, P2RX2, P2RX3, KLK15, C20orf144, GOLGA8M, TMIGD2,
ZSCAN22, SLC10A6, CCDC83, PITRM1, IL23R, SETD9, DHRS9, NRSN1, RDH16, DCST1, IL18R1, NLRP3, C9orf152, CRX, F2, TRIM44, TMEM89, TRPC5OS, LGALS4, TMC8, SCN8A, CDCP2, C5AR2, KCNH3, SLC7A4,
SLC51B, TRPM5, TRPM8, ASAH2, HHIPL2, DLG3, NR2E1, SLC28A1, CIB3, ANGPTL3, CARD9, TGM6, TTC36, IFNE, TMEM156, CCDC166, DENND3, PRDM2, KIAA0408, SDK2, ATG10, SPCS3, PPM1M, CHAMP1

Decreased expression (53):
CCDC88B, PPID, STXBP6, MYO18B, DDX19A, CCDC110, FNBP1, TXN, EXOC1, MANSC1, HSPBP1, RECQL5, RUNDC3A, DYNLT2, WTIP, JUND, C13orf42, CFAP418, GIPC1, ZCWPW2, SCN4B, TMEM234, APOBEC3C, TOX3, COL23A1,
FAS, LUC7L2, TFPI2, FAM194C, KLHL14, SNRPD3, ANAPC1, HSPA4L, ADGRD2, ZNF410, FBXO41, SORCS2, PITPNB, ANKRD7, PLS3, PCIF1, CDH2, CD101, LCP1, IRAG1, RPSA2, ZMYM4, MAMDC2, ZNF311, IGSF9,
ASAP2, SSH3, MEGF11

Gene set: MACC1
metastasis associated in colon cancer 1. MACC1 is a key regulator of the hepatocyte growth factor (HGF; MIM 142409)-HGF receptor (HGFR, or MET; MIM 164860) pathway, which is involved in cellular growth, epithelial-mesenchymal transition, angiogenesis, cell motility, invasiveness, and metastasis. Expression of MACC1 in colon cancer (MIM 114500) specimens is an independent prognostic indicator for metastasis formation and metastasis-free survival (Stein et al., 2009 [PubMed 19098908]).[supplied by OMIM, Mar 2009] (NCBI Entrez Gene Database, 346389)
